Organism: Homo sapiens
Source: Harmonizome dataset Tahoe Therapeutics Tahoe 100M Perturbation Atlas
Set type: drug perturbation
Association: gene-drug perturbation associations by differential expression of gene following drug perturbation
Measurement: gene expression by RNA-seq

Increased expression (100):
MYH9 COL6A3 HSP90B1 TGFBI VCL PDLIM5 HMGA2 HSPA5 PDIA4 GFPT1 SDC4 HDLBP TTC3 ZSWIM6 EXT1 PLEC PRSS23 ITGA2 P4HA2 NRXN3 NFAT5 HLA-B ACTN1 COL7A1 SLC6A6
INTS6 PPP1R15A PALM2AKAP2 DSCAM COL5A1 MORF4L2 KCNMA1 SEC24D KYNU CHD9 CMIP STAT3 ANKRD17 EIF2AK3 AKAP13 CD44 LCOR HIVEP3 FLNA SEC31A STK17A RRBP1 DNAAF9 AHNAK THRAP3
GNB1 PDIA6 HNRNPA2B1 PRELID2 AHR RALY NOTCH2 TMEM263 SAR1A FKBP10 PALLD TMED9 COL6A1 CAVIN1 HYOU1 MACF1 MYO9A DNAJC3 HAPSTR1 ROBO1 RAD51B CCDC93 SH3GL1 CTBP2 SEC61A1
RSRP1 GOLGA3 GOLGB1 CREBBP EIF4H HLA-C NUMA1 DIDO1 MYLK DDX39B PMM2 AHDC1 TNNC1 MAP4K4 IVNS1ABP SHB COL1A1 LAMC1 MON2 RICTOR SEL1L SPSB1 TMF1 FAF2 CALU

Decreased expression (100):
IGFBP3, GAPDH, F3, FTH1, POTEF, FTL, VIM, TRIO, ELL2, CXCL8, NDRG1, ZC3HAV1, TFPI, NAMPT, ARRDC3, RTN4, FOSL1, HYCC1, TAX1BP1, PKM, TMSB10, SEPTIN7, GBE1, RPS6, PGK1,
SCD, PHLDA1, FAM13A, IL6, ITFG1, RPL11, PSD3, PDIA3, ITGA3, UGCG, TOP2A, MATR3, HIF1A, FMNL2, SLC8A1, UBC, KIF13A, TAGLN2, ENO1, ERO1A, USP34, PPP2R2A, S100A6, NOP58, TANC2,
NBAS, IFIT2, DOCK7, ANXA2, RNF145, HIP1, OLA1, ADAM9, AFAP1, TBL1XR1, EGLN1, SREK1, ABCA1, RNF24, TPM1, BCLAF1, ACTR2, TIMP1, MKLN1, FNDC3B, LDHA, GMDS, VTI1A, YBX1, SBF2,
GARS1, WDR43, SH3KBP1, HSP90AA1, MMP12, SSBP2, TMEM123, RPLP1, CYP1B1, SDK1, MTPN, HILPDA, BCAR1, NIPSNAP2, FAM168B, LOC112694756, EIF3B, CBX3, CACNA1C, RSAD2, RPL36A, ZNRF1, DDX17, LNPK, IWS1

Gene list: Anethole trithione_SW 1088
Anethole trithione perturbation in SW 1088 cell line (Tahoe Therapeutics)
